Organism: Homo sapiens
Source: Harmonizome dataset CM4AI KOLF21J CRISPRi Gene Perturbation Atlas
Set type: gene perturbation
Association: gene-gene perturbation associations by differential expression of gene A following perturbation of gene B
Measurement: gene expression by RNA-seq

Increased expression (245):
PADI4 CPHXL2 AQP9 CYP2E1 SCUBE1 ZPLD1 GREM1 CNTNAP4 KCND3 PARVG GJB5 CD8A EPHX4 BTN1A1 RAD51AP2 STKLD1 LAMB3 RDH16 LOC122526780 IRX5 C1R SLC46A2 RNASE6 PRR22 FOXR1
ALG1L2 KCNJ9 ELSPBP1 PDZD9 OR52H1 IZUMO3 HORMAD1 CAMP SPINK1 IL22RA1 GFAP OLIG3 MEIKIN ANKK1 PRSS22 C1GALT1C1L GPR101 BMP5 MYO1G RXRG CELA1 PSCA MS4A15 SIGLEC9 MSC
TUBB1 GPR25 TRAT1 TRPV3 HAS1 GNAT3 FGF7 TXLNB SPMIP10 VSIR GOLGA6L7 CES4A TMOD4 MYH6 POM121L2 FRG2C PAPOLB ASB9 GPR37L1 ODAD1 PLAAT4 THSD8 ADAMTSL4-AS2 CFAP97D2 LHFPL7
CPHXL PPDPFL DUSP29 CGB3 VEGFD LORICRIN TBX10 ACE2 PTGDR2 LGALS7B CFAP99 MTNR1B ACOT1 LBHD1 SYCP2 TMPRSS11F HRH4 FOLR1 SH3TC1 CCR3 PXDC1 HAL FRK FGFBP1 FAM131C
SAMD12 PGA5 C6 CDKN2A CDSN MVP FAM81B ENTPD2 LRTM2 DYDC1 OR56A4 KCNK4 CABP7 HGFAC GLOD5 KRT17 INCA1 NOBOX PRSS54 C8orf89 SCP2D1 CALML6 SLC38A8 IER5L ACSM4
CERS3 CERKL GPR61 PSKH2 GRIN3B SIAH3 CLEC4G TAF7L SLC11A1 AKNAD1 HPX EGR3 GML CAMK2A CYP2A6 RAD54B COMP C11orf91 TPPP3 EFCAB3 RGS8 TWIST1 C10orf105 ASCL1 OR14A2
FOXG1 CD163 ROM1 ADAM20 CCNA1 MNX1 R3HDML GRM6 MEIG1 ITGAM ZNF835 WFDC11 C22orf31 SMPD3 LRRC24 SLX1A TMPRSS12 HLA-G ST18 KCNJ15 CASQ1 HPGDS LMAN1L SLCO1C1 SLC25A31
PLGLB1 MC5R PRR15L FRMPD1 GRB2 BCL6B ZC3H11A MATCAP2 PHYHIPL PGM3 SETD1A KBTBD4 ZNF221 TIA1 CACNA1D CSNK1E DVL3 ABCC11 EZR MAP1LC3A SP110 HSD17B2 DLEU7 CCDC9 TMEM63A
TMEM268 FABP5 RASD1 LSM10 BANK1 PSTPIP1 VANGL2 RPL13A MOB1B MTCL1 TRIM25 WDR17 DOT1L IQCH RPL27 ARMH3 NHSL2 EXD3 ATAD3B RARRES1 NUBP2 ANKRD13A POMP PREP FSIP2
GDF15 MIER1 INPP5D DCPH1 TAF3 CCDC107 TGFB1 TUBG1 ZNF227 PFKP ARHGAP10 ZNF766 NUP88 TCTN3 RCN2 PELO SIPA1L3 DNAI4 LAT ZNF526

Decreased expression (98):
CYP46A1, SPR, SLC3A1, IL1RAPL2, MAMDC2, SLC20A2, SOAT1, CHL1, SLC30A10, CHD5, TOMM6, HNMT, ETV4, FAM76A, LAPTM5, SH2D7, CA1, MROH6, CYP27B1, DUSP13B, MEP1B, MAP1LC3C, H3C13, ALKAL1, SLC2A7,
PROC, ZNF441, NGEF, ABO, BARX1, C1QL2, TFEB, NHLRC1, CIROZ, CHRD, PCDHB12, CSNK2A3, AZGP1, KIFC2, ARL13A, ZNF471, ARL9, LRRC3, LRRN4, GTF2A1L, SYTL3, P2RX3, ACAN, MEIOB, LRRC26,
CCDC73, FAM209A, VRK3, EFTUD2, RACGAP1, ZSCAN22, HSPB8, ITLN2, CLPSL1, LRRC39, PLPPR4, TMEM234, GPR157, SNX10, C9orf72, MARVELD1, CMBL, MAP2, SEC63, SEMA5A, PDE7A, ATP13A1, SKAP1, HCN3, SLC45A1,
TLK1, ZNF239, APOC1, PKIA, PDE4B, MRFAP1L2, CDK15, PPP2R5B, RPL4, POLR2A, NOXRED1, ELAPOR1, CCDC180, ZNF706, ZNF264, NEDD9, TPRA1, GOLGA5, PRRT2, BIN1, LIPE, PRH1, CRAMP1

Gene list: BMF
Bcl2 modifying factor. The protein encoded by this gene belongs to the BCL2 protein family. BCL2 family members form hetero- or homodimers and act as anti- or pro-apoptotic regulators that are involved in a wide variety of cellular activities. This protein contains a single BCL2 homology domain 3 (BH3), and has been shown to bind BCL2 proteins and function as an apoptotic activator. This protein is found to be sequestered to myosin V motors by its association with dynein light chain 2, which may be important for sensing intracellular damage and triggering apoptosis. Alternatively spliced transcript variants encoding different isoforms have been identified. [provided by RefSeq, Jul 2008] (NCBI Entrez Gene Database, 90427)
